Quercetagetin
Homo sapiens, Enrichr library LINCS L1000 Chem Pert Consensus Sigs

Set type: genes differentially expressed after treatment with a drug or compound
Resource: https://maayanlab.cloud/sigcom-lincs/#/Download

Up-regulated or higher (250):
ABCC3, ABCG2, ABLIM1, ACSL1, ACTG2, ADCY1, ADH1B, ADIPOQ, AGT, AHCYL1, AHSG, AKAP1, ALOX5AP, ANG, ANOS1, AOC3, APOD, APOH, AQP5, AQP9, ATP1A2, AZGP1, BHLHE41, BICC1, BIRC3,
C1QB, C1R, C3, C5AR1, C7, CAPN2, CAV2, CBS, CCL2, CCL8, CCR1, CD14, CD163, CD34, CD53, CDCA4, CEACAM6, CES1, CFB, CFD, CFH, CHI3L1, CHL1, CHST15, CLDN10,
CLEC7A, CLU, COBL, COL3A1, COL5A2, COMT, CP, CRIM1, CST6, CX3CR1, CXCL10, CYBB, CYP1B1, CYP27A1, CYP51A1, DAPK1, DCN, DDX21, DDX3Y, DDX60, DENND5A, DES, DMD, DMXL2, DNAJA3,
DNAJC12, DRAM1, DTX4, EHBP1, EIF1AY, ELK3, EMC2, EMP3, ENAH, ETV5, EXT1, F13A1, FCER1G, FERMT2, FEZ2, FGA, FGG, FLNA, FXYD6, G0S2, GAS1, GMPR, GPC4, GPRC5B, GPX2,
GRIA2, HBB, HERC5, HERC6, HK3, HOPX, HP, ID4, IFI35, IFI44, IFI44L, IFI6, IFIT1, IFIT2, IFIT3, IFIT5, IFITM1, IFITM2, IGF1, IL1RN, INTS8, IRAK1, IRS1, ISG15, ITGAM,
ITGB2, ITM2A, ITPRID2, KANK1, KDM5D, KRT23, LBP, LDOC1, LHFPL6, LST1, LTBP3, MANSC1, MDN1, MGLL, MLLT3, MMP7, MN1, MRTFB, MS4A4A, MT1F, MT1M, MT2A, MTERF3, MUC16, MX1,
MX2, NACC2, NCALD, NCF2, NINJ1, NOTCH2, NR1H3, NSDHL, NT5E, NUAK1, OAS1, OAS2, OAS3, OASL, OPHN1, ORM1, P2RX4, PACSIN2, PALMD, PARP12, PARVB, PCOLCE, PDE4DIP, PDGFC, PDGFRA,
PDLIM3, PECR, PGAM1, PHKA1, PHLDA2, PLA2G2A, PLIN1, PLOD2, POSTN, PPP1R1A, PSMD2, PTTG1IP, RASGRP1, RBM47, RBP4, RNASE1, RNASE6, RNF128, RPS4Y1, RSAD2, RUNX1, SCGB1D2, SCGB2A1, SDS, SELL,
SERPINA1, SERPINA3, SERPINE2, SERPINF1, SERPING1, SIGLEC1, SLC11A1, SLC1A3, SLC4A4, SNX10, SORBS1, SORBS2, SOX9, SPAG1, SPINK2, SPON1, SPRY1, SSPN, STAB1, STEAP1, STK26, SUB1, SUPV3L1, SYBU, TAGLN,
TATDN2, TF, TGFBR3, TIMP4, TLR2, TMC5, TMPRSS3, TNFAIP6, TNFRSF25, TOX3, TPM2, TPSAB1, TPSB2, TRIB2, TRIM14, TYMP, TYROBP, UBE3C, UBL4A, USP18, VCAN, VSIG4, VTN, WFDC1, XAF1

Down-regulated or lower (244):
ARF3, FBXO21, ZNF652, DSG3, EIF3I, DCAF16, AKR1B1, MPO, DLX5, CLGN, HERPUD1, TXNDC9, SGK1, NMU, IFRD2, MMRN1, TSPAN5, RRS1, MS4A1, PDCD4, AP3S1, ERF, KLF5, CALB1, CXCL9,
OLFM4, HSPH1, ERP44, LEMD3, ATP1B3, KRT15, ANXA3, FAM13B, CHST2, EDN3, PAX5, JCHAIN, TACSTD2, ANXA1, RNF167, LSM5, MKNK2, SLC3A1, ITGA6, SI, RAP2A, CAPZB, SPATS2, ATP10D, TST,
NBL1, ECI2, GSPT2, CLEC2B, BCHE, CDC20, DDX39A, ZMYM5, STRAP, FABP6, MDM2, KRT19, ZSCAN31, MAGEA12, GPNMB, LOXL2, AAMDC, NUP85, EAF2, AKR7A2, AHCY, TMPRSS11E, LY6D, HLA-DOB, WIPI1,
FNBP1L, EMX2, FZD10, CAPN6, ZBTB38, RHCG, MUC2, PCP4, ATP8A1, MDM4, CTNND1, EFHD1, ABL1, EIF5A, GALNT3, ID1, POU2AF1, DNAJB1, DCBLD2, TXNIP, CCNB1, XPNPEP1, STT3A, SLC47A1, GSTA1,
HNRNPA0, CD79A, CKS2, SMC1A, HACD3, TAF15, DEFA5, MMP3, DEFA6, HMG20B, CA12, COL4A5, WIPF2, DAZAP2, HGSNAT, ESR1, CCDC88A, DLD, OAT, SRPRA, CD27, BMP7, RAPGEF2, SPRR2B, PLCB4,
SEL1L3, CRABP1, TGFBI, EIF4G1, CLTB, GNAS, TOX, DSG2, EZR, NPRL2, ASS1, RAD23B, SNRPG, UCP2, SLC25A6, SPINT2, RCN2, P4HA2, GGH, KRT18, ARG2, GZMK, XPNPEP2, STX18, SNRPB2,
SPCS1, RABEP1, HMOX1, ITGAE, FBXO11, OLFML2A, ORMDL2, MBNL1, MYO1E, NME7, NUSAP1, TAX1BP3, PPP1R16B, KRT8, SCAF4, RALGDS, GSN, LAMP5, REG1B, SPRR1B, COMMD8, KRT13, SFRP1, CD58, DACH1,
GABRP, MINK1, DUOX2, MAB21L2, DHRS2, CXCL13, CHP1, KRT6A, AKR7A3, MAGEA3, SPRR3, SERPINB4, BANK1, TMSB15A, BAX, TARP, PTTG1, LDHB, INPP1, MAGEA6, DKK1, OFD1, CYCS, ADNP, CASP2,
ARMCX1, NPM1, TGFBR2, UBE2S, SLC75A1, HOXC6, IL13RA2, CEMIP, ALDH1A3, SLC12A2, AOC1, TFF3, CD40, ERGIC3, TOP1, MSX1, STAG3, KPNA2, PSMB3, AXL, CDK19, TFPI2, HNRNPH3, NLRP2, PDLIM4,
MDK, CD8A, SLC25A36, ALDOB, TPRKB, IFT20, EIF2S3, POLG2, MGAM, CD1E, HLA-DQA1, TRAF4, PDIA3, GOLGA8A, ALDH2, MS4A3, DNM1L, FABP5, LMNB1
